SMAD5
Homo sapiens, CM4AI KOLF21J CRISPRi Gene Perturbation Atlas, Harmonizome

Up-regulated genes (300):
A1CF, ABCA10, ABCC12, ABHD15, ACCSL, ACP4, ACP7, ACSL5, ACTL10, ADAM29, ADRM1, AGT, AHSG, AIFM3, AIMP1, AKR1C8, ALDH3B1, AMH, APOBEC3H, APOC2, AQP8, ARHGDIB, ARL8B, ARMH2, ARSF,
ASB18, ASB9, ASGR2, ATG12, ATOH7, ATP2B3, BAIAP2L1, BASP1, BAZ1B, BCL2L2, BEAN1, BRINP3, BRPF3, C17orf107, C1orf105, C1orf167, C4orf50, C5AR1, CACNA1S, CAMK4, CAPS, CBFA2T3, CCDC83, CCM2, CD248,
CD68, CDK20, CEACAM8, CERS5, CES3, CFAP97D2, CH25H, CLEC4A, CLIP4, CLSTN2, COL9A2, COMMD2, COX16, CPHXL2, CPLX3, CRHBP, CXCL13, CXCR5, CYP4A22, CYYR1, DCUN1D3, DGCR6, DMRT1, DMRTB1, DNAH6,
DNAJB7, DPH1, DPYSL2, DQX1, DST, DUOXA1, DUSP8, DUXB, EBI3, EDAR, ELAVL4, EMILIN2, EMP1, EPB42, ETV3L, EZHIP, FABP12, FAM151A, FAM178B, FAM24B, FCER1A, FGFR3, FGFRL1, FGL1, FIBIN,
FMO1, FNDC4, FPR2, FRS3, FUOM, GAB1, GATA3, GBP1, GBX1, GCNT7, GFRA1, GGTA1, GJB1, GMFG, GNAT2, GOLGA8H, GOLGA8M, GPR171, GPR21, GRIN2C, GRIN3B, GTPBP2, HCRTR2, HK3, HMGB4,
IL15RA, IL1R1, IL2RB, IL31RA, ILDR2, INCA1, INSRR, ITIH2, KANSL1, KASH5, KAT6A, KCMF1, KCNA3, KCND1, KISS1, KLK7, KRT77, LAD1, LBHD1, LCN8, LCT, LGALS4, LIPH, LIPI, LIX1,
LRRC38, LSM3, LTBP2, LTC4S, LY6G6C, LYSMD1, LYVE1, MAMDC2, METTL1, METTL25B, MOB3C, MOG, MORC3, MPIG6B, MRPL17, MRTFB, MT3, MTLN, MTPAP, MUC22, MYOCOS, NDST4, NEDD4L, NIPSNAP2, NOTO,
NPFFR1, NPPA, NR4A3, NUF2, OR2J1, OR4D1, OR56A1, OSR2, OXER1, P2RY6, P3R3URF, PAGE4, PAQR7, PAX5, PCDHA7, PCDHB13, PCDHGA11, PCDHGA2, PCDHGB1, PCDHGB3, PDCL3, PEX11A, PIK3C2G, PLCB3, PLCD4,
PLPP4, PPP1R14C, PRDM8, PROZ, PSORS1C1, PTH2, PXDC1, PXMP4, PXT1, RAB11FIP2, RAB7B, RBM20, REC114, REL, RETREG3, RGCC, RHOC, RHOXF2B, RPA3, RPL17, RSPH10B, RSPO3, RUNDC3A, SACK1A, SAP130,
SARNP, SBSN, SCG2, SCGN, SCIMP, SCN2B, SDR42E2, SEC11A, SEC14L5, SETSIP, SIGIRR, SIGLEC9, SIX3, SLC14A1, SLC22A8, SLC2A2, SLC2A7, SLC36A3, SLC3A1, SLC7A4, SLCO2B1, SMIM17, SNAI2, SP5, SPAM1,
SPATA31A1, SPDYE5, SPHKAP, SPOPL, SPRY3, SSNA1, SYNGAP1, SYS1, SYT5, TAL2, TAS2R19, TBX18, TEKT3, TERB1, TESMIN, TEX13D, TEX38, THEM5, THRB, TICAM1, TIE1, TIGD3, TMEM191B, TMEM201, TMEM236,
TMEM72, TMEM86B, TMEM89, TMIGD1, TMPRSS5, TNIP3, TNNI3K, TPM1, TPPP, TRAPPC2B, TSSK6, TTLL9, UBL5, UBLCP1, UQCR11, VSIG10L2, VWF, WNT4, ZBTB45, ZBTB7A, ZFP57, ZNF287, ZNF335, ZNF396, ZNF521
